Organism: Homo sapiens
Source: Enrichr library LINCS L1000 Chem Pert Consensus Sigs
Set type: genes differentially expressed after treatment with a drug or compound
Resource: https://maayanlab.cloud/sigcom-lincs/#/Download

Up-regulated or higher (246):
IDO1, SOD2, KRT81, CLTC, CCNA2, C1S, GZMK, RHOBTB3, ST6GALNAC5, NELL2, CD53, KLRD1, CFH, CHST2, AGAP1, HEATR1, TCIM, SPRY2, LGR4, BHLHE41, TGFBR3, GPR171, MAP3K5, RNASE1, TGM2,
ANKRD10, C1RL, IKZF1, MED13, KRT19, ECM2, MBP, SLAMF7, GABRP, LAPTM4B, ZNF586, CALML5, AKAP7, KCNJ2, PDGFRA, ELP1, IL15, TMEM14A, VSNL1, GZMH, PRDX4, MUC5B, IL2RB, PLAAT4, CDYL,
DCN, AMMECR1, CD2, TLR2, PDZD2, KCNN4, IL17RB, S100A9, SLC4A7, LPAR1, MMP10, HDDC2, TPD52L1, TFAP2C, MAP7, TGFBI, MKNK1, TRIM37, RGL1, LMO4, CTSW, CD58, CP, NNMT, SCGB2A2,
CTSK, TGIF1, XAF1, MEOX2, PHACTR2, NAA15, ANXA1, SPP1, CXCL9, CD14, IL7R, B4GALT5, ADORA2B, ABCC3, BAALC, ARAP2, SCGB2A1, DSP, MET, ZNF264, DEPTOR, IFRD2, CXCL10, HOXB2, MTRR,
HNMT, KLRK1, PTGDR, HOPX, GSAP, TRIB2, RAB40B, GZMB, MYO10, PON3, GBP2, CXCL14, KRT7, SLC39A14, CLU, VLDLR, STAT4, KRAS, PLPP2, ENPP2, CLIC4, CXCL13, ITK, CLDND1, CFI,
DUSP22, AKR1C3, NOL11, FXYD3, MMP7, C3, CD84, ITGB4, LPAR6, GJA1, PLA2G2A, HSD11B1, KPNA2, PRDX1, TFRC, ADAMTS1, SAMSN1, DIO2, PDE4DIP, HOXB6, BBOX1, CST7, SLC39A8, MLLT3, SLCO1B3,
SKP1, PTER, HLF, SOX9, SELENOP, LIMCH1, PRF1, NXT2, DOCK4, GNLY, MYRF, MFAP5, C1R, HSPA8, LGR5, SERPINB9, MYBPC1, TCF4, C1QA, FYB1, ZNF302, GSTA4, LTF, PMP22, PAX6,
KLF13, PEG3, CCL8, ADAM12, S100A8, ALDH3A1, APOBEC3G, SCGB1D2, IL20RA, ABCA8, GAS1, MSR1, SLCO4A1, CDC42EP4, PSD3, TMEM70, ME1, ZNF573, MYO5C, STX1A, ENC1, DIPK1A, ENPP4, PLS1, SLC1A3,
KRT17, HSPA2, SPON1, GBP1, CHI3L1, SLPI, GSTT1, PTRH2, PDLIM3, CLIC5, PLAGL1, CXCL11, COL6A3, TARP, BAG2, SLC5A6, CH25H, CLIC2, C1QB, FBXO9, ADAMTS5, GLO1, AGR2, RUNX1, AMD1,
PERP, AMIGO2, HLA-DQA1, RBP4, GZMA, CD163, ADAMDEC1, ABLIM1, MAPK6, PPA1, RUNX3, RARRES1, ARL6IP5, PTP4A2, MFHAS1, SUB1, TNNT1, TM4SF1, ACOX2, RESF1, IGFBP6

Down-regulated or lower (243):
AACS, ABAT, ABI2, ACP2, ACSL1, ADA2, ADCY1, ADGRG6, ALDH1A2, ALDOB, ANPEP, ANXA6, APOLD1, AREG, ARG2, ARHGEF2, ARMCX1, ARMCX2, ARPC3, ASCL1, ATF3, ATG13, ATG2A, ATP6AP1, ATP6V0B,
ATP6V0D1, BEX1, BEX4, BMP2, BSCL2, BTG2, CAB39, CADM1, CALCA, CALCRL, CALM3, CAPG, CCL20, CD1B, CD93, CDA, CFP, CHFR, CHST15, CIB1, CIRBP, CITED2, CLDN5, CLEC11A, CLTA,
COL5A1, COL9A2, COTL1, COX15, CPE, CRABP2, CRELD2, CRIP2, CRISPLD2, CSGALNACT2, CST3, CTSH, CYTL1, DACH1, DBN1, DCHS1, DDIT3, DDIT4, DHCR7, DNASE1L1, DNMBP, DPEP1, DYSF, EEF1A2, EGR1,
EHD4, EIF1AY, EMP2, EPAS1, EPHX1, FABP4, FADS1, FAM171A1, FHL1, FKBP10, FLNA, FOSB, FOSL2, FRY, FXYD2, FXYD6, G0S2, GADD45B, GBF1, GFPT1, GNAI2, GNS, GOLM1, GPC3, GPX3,
GRB14, GREB1, GULP1, HAL, HERPUD1, HIP1R, HOXC10, HYI, HYOU1, ICAM1, ICAM2, IDE, IDH2, IFI6, IGFBP5, IL6ST, IPO13, ISG15, ITGA5, ITGB3, KCNJ15, KCNJ16, KCTD12, KDM3A, KDM5B,
KLF6, KLF7, KLK12, L1CAM, LMO2, LST1, MAD1L1, MAFB, MALL, MAOA, MAP4K4, MARCKS, MDM2, MGP, MICAL1, MINDY1, MKNK2, MPO, MS4A3, MSLN, MYH10, MZT2A, NAV2, NCAM1, NDN,
NES, NGRN, NKX2-1, NR2F2, NR4A1, NR4A2, OGA, OGDH, OSBPL2, OSBPL9, PAN2, PCK2, PCP4, PDCD4, PDLIM2, PELI1, PER1, PGD, PLEKHB2, PLN, PLOD1, PLPP1, PPP1R15A, PRKCD, PRR7,
PRSS3, PSAP, PSMF1, PTGER3, PTPN18, PYGB, RAB5C, RALB, RBBP8, REC8, REG1A, RETN, RFX5, RGCC, RGS5, RHCG, RIPOR1, RRAGD, RRBP1, RRP12, SAP30BP, SCARB2, SEMA3G, SERPINE1, SETBP1,
SFXN3, SGK1, SH3GLB1, SH3TC1, SHROOM2, SLC24A3, SLCO2A1, SPARC, SPINK1, SPTAN1, STAG3, STX3, STXBP2, SUPT6H, SVIL, SWAP70, SYT17, TBC1D9, TCF7L1, TFF3, TGFA, TIE1, TLN1, TMED9, TNS1,
TP53I3, TREM1, TRIM8, TSC22D3, TSPYL5, TUBB2A, TUBB2B, TYRP1, UAP1L1, UCHL1, VAT1, VCL, VWF, WBP1L, WDR13, YKT6, ZFHX3, ZYX

Set: Gangaleoidin
